Organism: Homo sapiens
Source: Harmonizome dataset Carcinogenome Chemical Perturbation Carcinogenicity Signatures
Set type: small molecule perturbation
Association: gene-small molecule perturbation associations by differential expression of gene following small molecule perturbation
Measurement: gene expression by L1000 assay

Increased expression (14):
- PPARG (peroxisome proliferator activated receptor gamma)
- HMOX1 (heme oxygenase 1)
- AGL (amylo-alpha-1,6-glucosidase and 4-alpha-glucanotransferase)
- TBX2 (T-box transcription factor 2)
- PLSCR1 (phospholipid scramblase 1)
- ADRB2 (adrenoceptor beta 2)
- EPHB2 (EPH receptor B2)
- AGR2 (anterior gradient 2, protein disulphide isomerase family member)
- RB1 (RB transcriptional corepressor 1)
- HBA1 (hemoglobin subunit alpha 1)
- MMP1 (matrix metallopeptidase 1)
- VAV3 (vav guanine nucleotide exchange factor 3)
- SESN1 (sestrin 1)
- GALNT11 (polypeptide N-acetylgalactosaminyltransferase 11)

Decreased expression (12):
ACOT9, KIF14, TIMP1, BASP1, PSIP1, RPA3, PPP2R5E, EIF5, CANT1, ANXA2, PPP2R3C, TIPARP

Gene list: CRCGN016_MCF10A.WT.HP_24H:I05
c.i. acid orange 10 33.82 um perturbation at 24 h in MCF10A.WT.HP (Carcinogenome)
